Organism: Homo sapiens
Source: Enrichr library L1000 Kinase and GPCR Perturbations
Set type: genes differentially expressed after knockdown, knockout, mutation or overexpression of the named gene
Resource: https://clue.io/

Up-regulated or higher (300):
ACAA2, ACOXL, ACTL7B, ADAM30, ADGRG6, ADORA1, ALLC, AMPD2, ANP32A-IT1, APOA4, ARFGEF2, ARPC2, ATG3, ATP6V1F, AVPR1A, AVPR1B, B3GALT1, B9D1, BAIAP2, BAIAP2L2, BPNT1, BTBD18, C1QTNF1, C6orf47, CACNA1B,
CANT1, CCDC25, CCDC28A, CCDC30, CCDC92, CCNE1, CD22, CD68, CD84, CD99, CDH7, CDX1, CEP164, CGRRF1, CHRNA4, CHRND, CHRNE, CLCN4, CNNM2, COLQ, COPZ2, COX7C, CPLANE2, CPVL, CRIP1,
CRNN, CRYBG2, CSN1S1, CTIF, CTSE, CUL9, DAPP1, DDR1-DT, DDR2, DEFB1, DELEC1, DLG4, DMPK, DNAH2, DPYSL4, DRD3, DTNA, DYNC2I1, EDN2, EEF1A1, EGR1, EIF3A, ERC2-IT1, ERCC4, EVX1,
FAH, FAM106A, FAM13C, FAM66D, FBXW12, FCGR1A, FN3K, FNDC11, FOXB1, GAD2, GCKR, GDNF, GLI3, GLP2R, GNAL, GOLGA2P5, GPR153, GPR173, GRIA4, GRIK5, GSG1, GSTM4, GUCY1B2, HCRT, HESX1,
HKDC1, HNF1A, HOXC6, HOXD9, ID2, IFT38, IL17A, IL22, ILRUN, INHBC, INPPL1, INTS14, ITSN2, IVD, KANK1, KCNA4, KCND2, KCND3, KCTD17, KDM8, KDSR, KIAA1654, KIFC3, KIR2DL1, KIR2DS4,
KIR3DL1, KRT84, L3MBTL1, LAMA2, LBX1, LDHAL6B, LFNG, LINC00597, LINC01558, LMAN1L, LOC100130741, LOC100287387, LOC100287483, LOC644450, LOC647070, LOC729164, LRRC31, LRRFIP1, LRRN2, MAP2K5, MAPK4, MAPK8IP3, MAPKAPK2, MAPKBP1, MAST2,
MATN4, MC1R, MEF2D, MEGF8, MGAT3, MKRN3, MLLT1, MOCOS, MPDZ, MRC2, N4BP1, NAA40, NAGLU, NBR2, NCALD, NENF, NIN, NIPSNAP2, NKX2-5, NOVA1, NOX3, NPHS1, NPY4R, NPY6RP, NTN3,
OMP, OR2F1, OR7C1, OSBPL10, OSBPL7, OSM, PBXIP1, PCMTD2, PDZD7, PENK, PEX16, PFKFB2, PHF7, PIGQ, PIK3R2, PIK3R4, PLA2R1, PLAA, PLCB3, PNN, POGLUT2, POLR1B, POM121L2, PPARA, PPARD,
PPP1R12B, PRKACA, PRSS23, PSG1, PSG7, PSMD9, PTH, RAB11FIP5, RAB40A, RALGPS2, RAP1GAP, RAPGEF3, RBM12B-AS1, RBMXL2, REPS1, RHOD, RNF40, RPL13, RPL23A, RPL37, RPL5, RPS15, RUFY3, RXFP3, SCIN,
SCLY, SDHB, SELL, SEMA3D, SEMA6A, SEMA6D, SERPINB13, SGSH, SH3BP2, SIRAL2, SIX5, SLC12A3, SLC12A4, SLC12A9, SLC1A4, SLC22A1, SLC22A3, SLC35E1, SLC45A2, SLCO1A2, SMG6, SND1-IT1, SNHG32, SNRNP70, SPIDR,
SPPL2B, SPSB3, SPTAN1, STN1, SUGP1, SUZ12P1, SYDE1, SYNJ2, TAF2, TAPT1, TBXT, TCTN1, TECTA, TLE6, TMED10, TMEM161A, TMEM212, TMEM94, TNNI3K, TREH, TRIM15, TRIP12, TRPC2, TRPC5, TSHB,
TSPAN8, TSR3, TSSK2, TTC12, TTC21B, TTC22, TTC38, TTPA, TXNRD2, UBQLN4, UBR4, VEZT, WNT2B, WSCD2, ZBP1, ZBTB40, ZC3H7B, ZCWPW1, ZNF160, ZNF274, ZNF358, ZNF446, ZNF492, ZNF721, ZNF771

Down-regulated or lower (300):
ROCK2, PTPRJ, KIR3DX1, PDX1, PRDX6, JAK3, ZNF671, TRD, NOL10, ZNF613, KIF18A, CBARP, CDKN2D, DNAJB12, EIF2B4, LCMT2, PSMC3, DLGAP1, NECTIN1, TMEM176B, ZNF34, XIST, TBC1D13, THRAP3, DTNB,
SLC38A1, GPNMB, TAOK2, CENPO, SNX17, CHRNA10, PATZ1, SHLD2, LOC100507164, DUS4L, FOXJ3, AP1G1, ZNF614, FKRP, SLC13A4, LDHB, FRMD4B, TBC1D30, QTMAN, MAPK8, NEUROD6, RIF1, PRY, NRF1, INSIG1,
DLGAP2, YY2, GJA1, AVL9, NDUFA13, GNPTAB, HCRTR1, CABP1, MGAM, ACTG2, DYNLT3, DDX6, ZNF639, MMP25, RMND5A, CNTN6, AMDHD2, EMILIN2, AMELX, PPP3CB, PANX1, CCDC33, PUF60, LOC400084, FOXE3,
SLC30A3, SUPT20H, NCBP1, ELAC2, STUB1, BPNT2, PCIF1, GPR12, NPAS1, ACSM1, NFX1, CA2, OR11A1, FABP4, PSMD7, SUV39H2, CTSF, SNX13, ANGPTL8, C1orf159, GPR50, RPS24, TOP3A, H2BC13, PAPOLB,
ARF4, CRY2, CCR3, HOXB2, KRT3, SZRD1, TRIP11, SLC39A9, BRCA2, ZNF764, MAN1A2, PCDH12, GOLGA1, OTUD7B, ARHGAP11A, CD101, TSSK1B, HOXB9, CEBPB, MTHFR, CD9, AGTPBP1, GNL3LP1, TCL1B, TAS2R7,
GTF3C2, PDK1, FKBP6, ZBTB14, NR2F6, ZNF507, MAP4K2, XYLB, RNF128, ZNF324B, DCLRE1B, OR10J1, CST8, PPP2R5A, ST3GAL2, LRAT, MAS1, VPS4A, KIF22, TEX13A, NUP88, PHF24, SNRPA1, S1PR2, CDC25C,
SSTR4, FYB1, PTPRE, CEP97, ORMDL2, PRR34, CAND1, RPIA, KRT76, GCNT2, USP6NL, KIF11, AGAP2, LOC100130331, NR2C2, GMEB1, FXYD7, FGD1, CRABP2, ZNF85, ARNT, KRTAP1-3, ZNF14, ACD, PLEKHM1,
CPNE6, CNGA3, CNKSR2, IHH, CNOT9, NUP54, ARFRP1, RFC1, ATP8A2, GGCX, MAN2C1, NR6A1, UCP3, DDX28, ZBTB6, GP5, GABRG3, SECISBP2, RBM12, A1CF, UBOX5, NOL12, CRYBB2P1, CTCF, C1orf56,
RAD51AP1, FYN, TMPRSS3, H2BC11, ZBTB33, CA5B, DCC, CUL3, RGS19, TMEM158, UBE2B, LY6G6E, ASIC2, BMP3, FXYD6, RPS10, ZNF143, UBE3A, DUS2, AIDA, PAX3, CLCC1, ABCC8, GPR45, ADCY10,
PKP3, DIPK1A, CAMK2N1, SLC14A2, DLD, TMSB10, AUNIP, COL19A1, GPR135, ZFPL1, NCAPG2, AGAP1, SIRPB1, PADI4, LOC100129250, ARHGEF28, NCKIPSD, NPTXR, STMN3, TESPA1, KRT37, ZFR2, MAP3K10, OR2F2, ERCC6L,
ATP2B3, NOP10, NSD3, OR10C1, KALRN, TUBG2, CLDN9, GEMIN7, SCN4A, KAT2B, GLMN, NEB, CST4, BBIP1, PHTF2, AKAP6, ZCCHC4, THOC5, BSG, GPC4, CAMK2A, PRPH2, SMURF2, CRABP1, ADAM9,
CCDC70, GUCA2B, ASF1B, PLK4, PTPRH, ARIH2, PDCL, ELP6, ACKR5, PSG11, LMBR1L, CDC20, CTPS2, CHAT, PLEKHA5, RFXAP, PBRM1, KCNA3, KRT38, MFAP3, GDAP2, MED14, RPS6KC1, MIS12, HCG9

Gene set: GSK3B knockdown 96h A375
